Gene list: Dosulepin
Species: Homo sapiens
Database: Enrichr library LINCS L1000 Chem Pert Consensus Sigs
Set type: genes differentially expressed after treatment with a drug or compound
Resource: https://maayanlab.cloud/sigcom-lincs/#/Download

Up-regulated or higher (246):
TOP2A, SORL1, SERPINA1, SCRG1, CD99, MKKS, VASP, SLC14A1, SPN, NPIPB3, FABP4, MRPL3, ACTN1, CNPY3, ACTR2, GPNMB, KPNA2, SLCO4A1, ALCAM, TACSTD2, CTSH, CLEC7A, GINS1, NOP56, NSMAF,
ACSL1, CRNKL1, ECM1, TRIB3, SLC6A8, ASCL1, COL16A1, GALNT3, VDAC3, FILIP1L, GAPDH, CRISP3, HNRNPH3, TKT, SCD, ELN, HMGB3, NSFL1C, S100A8, AQP3, GUCY1A1, THBS2, RIT1, INTS8, KAZN,
PGAM1, BIRC7, SCEL, MMP7, S100P, MCM6, AKR1C3, POSTN, PCNA, AFP, TNF, SULT1C2, RBBP8, CCL20, IGFBP5, SNRPB, TIMP3, ARPP19, YES1, APMAP, CEACAM6, SHB, CSE1L, PCP4, SORT1,
CKLF, TRAPPC8, NME1, CALB1, PGGHG, PNN, SUCLA2, DLX5, CRCT1, RRM2, ACOT7, PFKP, GCA, TCAF1, TYMS, PRR11, EMP2, YBX3, GNAS, SPARC, WASHC5, LMNB1, TASP1, CD9, PNMA2,
AMIGO2, PTTG1, BCAT1, RAB25, TPI1, ALOX5, ADGRE5, SERINC5, ALDH1B1, PPP4R1, TUBB4B, CTPS1, CDH1, CDH2, CYCS, ENO1, USP7, GNB1, PLCB3, NQO1, PLCB1, STIP1, FGG, CHD1L, MFF,
ERBB3, SPP1, FCGR2B, DCPS, NEK7, ITGB2, C5AR1, RBM6, COL1A2, TLR4, ESRP1, CCNB1, HPGD, ANK2, FOXG1, DPYSL2, PFN2, BGN, MYH11, CALM3, CENPB, TREM1, DPYSL3, TAGLN, RAB15,
ITGAM, MARCO, FXYD6, GPI, PLXND1, PLXNA1, PIK3R3, ASPN, ENO2, ALOX5AP, LPL, NEDD9, DLGAP5, ALDH5A1, MPRIP, SPRR1B, PAFAH1B1, NOTCH3, PPP1R3C, LZTS3, F5, SPOCK1, G3BP1, NFKBIE, SH3BP4,
DKC1, IL1RN, NUSAP1, CSTA, STC2, GLO1, SQLE, G0S2, MYBL1, TIMP1, PYGB, TNS3, MNDA, PARP2, TMX4, PLN, CLEC5A, RRAGD, DSP, ENOPH1, NEK2, PKM, ATP6V1C1, CNN1, PHLDA1,
NFKB2, KIF20A, CCR1, CDC25B, RRS1, ARG2, LYZ, CDKN3, ENC1, LMO3, FN1, AEBP1, CADM1, AUTS2, PAPSS1, COL6A3, HOMER1, JAG1, FKBP1A, MFGE8, CEACAM1, LRIG1, APOE, ENTPD6, SCN3A,
CPB1, CASP2, LRRC17, MEA1, IKZF1, TIMM9, GAS2, RAC2, MMP9, NOTCH1, DHRS2, RRBP1, KRT23, PIK3R1, IMPA2, ACTA2, NCF2, HMGCS1, HSPH1, TM6SF1, DHFR

Down-regulated or lower (249):
GAS1, PLSCR4, CFB, GALC, CLCA1, NMU, SELENBP1, BPHL, ACOT9, CD40, MMP3, KCNJ2, SPINK4, ISG20, ENPP2, CCDC68, BMP4, SLC38A1, OSR2, ADGRG2, LXN, CYBRD1, LGALS4, PBX1, BTG1,
TPBG, PLTP, NID2, PFKM, MEF2C, SYT1, SPINK2, NR4A2, TRAF3IP2, STK17A, SCGB1D2, PNKP, TRIM8, TMEM59, EFNB2, SLC17A7, ID3, KLF4, CA4, AZGP1, PLAAT4, TNFRSF21, ADH1C, APOL1, SOSTDC1,
SCGB2A1, CAV2, TMT1A, SLC39A8, RBP1, CHGB, CAV1, VWA5A, PIGP, AXL, XK, GAL, AOX1, PDLIM1, BTG2, ZEB1, ARHGAP29, TMEM176B, TNFSF10, LAMP3, AQP1, SCGB2A2, GLCE, LMO2, RAPGEF2,
CYP26B1, LIMCH1, ALDH2, MS4A12, ETS2, PDE4B, PCK1, IFI27, ZNF423, LSM5, MAPKAPK2, FCGBP, WASHC4, MOK, ITGAE, MEOX2, DNAJB4, ID1, ABLIM1, SERPING1, TCEAL9, HBP1, NAV3, EDN3, CITED2,
MT1M, OLFML2A, PPP2R3A, TFPI2, ZG16, MAP1LC3B, IGF2BP3, HLA-DQA1, IFRD2, SERPINI1, FOXF2, MYOF, IGFBP2, AKR1B1, PDK4, STOM, FOLR1, ABCC4, SLC26A3, SLC4A4, SERPINA3, RHOF, MT1F, GALNT7, SNAP25,
TFF1, CLDN1, CDKN1C, HTATIP2, CFH, LEPROT, VSNL1, ATF3, GNG12, SPRY1, TIPARP, IGFBP6, TMSB15A, SPON1, GPX1, GPA33, MDK, FJX1, HSD11B1, RARRES1, RND3, UGT2B17, IL15, MUC2, MT1G,
CXCL1, DNAJC6, ITM2A, DNAJC12, BAG3, GALNT12, NME3, ASS1, RPS4Y1, CXCL6, LPAR1, CACNA1A, ADI1, EPHA4, SERPINB1, ADIRF, HSD17B8, POU2AF1, PAMR1, FKBP11, PABPC4, ITPRID2, NEFH, CTH, CA2,
NEFM, FBXO11, IRF1, MAGED2, MT1E, RTN2, MT1H, MT2A, ABCA8, MT1X, CCK, ALDH1A3, ALDH1A1, MDFIC, SLC2A10, CDKN1A, EFNA1, SPON2, TMBIM6, BIK, MRPS16, TBC1D15, ADH1B, LY75, JCHAIN,
PLA2G2A, TSPAN13, WDR45, SIK1, CLCA4, GUCA2A, AHNAK, ATP2B1, MET, PITPNC1, ACOX2, AIM2, MBTPS1, UBE2H, MMP10, QDPR, NT5E, GNAI1, DHRS7, PADI2, RABAC1, MT1HL1, RAB13, TRIP6, ATP5MC2,
SLC35G2, MGLL, PLGRKT, OXA1L, BEX4, PRSS21, IRS2, STMN2, NFX1, CH25H, CREB1, TBX3, NELL2, CXCL11, AHCYL2, PRKCQ, ARMCX2, MAP2K6, KDSR, PRKAR2B, NINJ2, KRT20, FGD6, BIN1
